# BRD-A35588707_-666_MCF7_6.0_h_10.0_um

Organism: Homo sapiens
Source: Harmonizome dataset LINCS L1000 CMAP Signatures of Differentially Expressed Genes for Small Molecules
Set type: small molecule perturbation
Association: gene-small molecule associations by differential expression of gene following small molecule perturbation
Measurement: gene expression by L1000 assay

Increased expression (65):
CAST, EPHA2, GSTM3, ZMAT3, TMEM45A, IGKC, SPATA20, RPS27L, CD44, ABCC3, CD52, DHRS1, CSTA, S100A2, PDE4DIP, KRT6A, ALDH5A1, TP53TG1, ANXA4, PPL, CDKN1A, KRT13, DDB2, ABHD4, NT5E,
PPP1R3C, COXFA4L2, DDIT4, CADM1, 1060P11.3, SFN, FOSL1, GDF15, GLS, BTG2, RFX5, RGCC, ECM1, AKR1C3, TIGAR, HLA-B, FAS, WDR7, LOXL1, IER5, CD9, PERP, TRIM29, KRT5, YBX3,
KRT17, VPS28, PDGFA, TRIM22, CHI3L1, MAOA, ABCB6, CYP1B1, GADD45A, SESN1, RAMP1, CAPN2, ENO2, LAMB3, WNT5A

Decreased expression (91):
LTF EZH2 GRIA2 VCAM1 AMD1 CDK1 PDLIM5 NEK2 RAB31 SERPINA3 QKI KIF15 CENPA AURKA AKAP12 TFF1 IGFBP4 ATP1B3 VCAN DLGAP5 TCF4 NRIP1 MARCKS DLK1 CCNE2
JADE2 SLC27A2 MAP7 HNRNPDL TNC DNAJC12 GINS2 MYB JPT1 NR2F2 CA12 PLK1 FOLR1 PBK CCNA2 KPNA2 CDC20 SPDEF INPP4B APOD PDGFRA GATM RHOBTB3 MAST2 S100P
ELOVL2 TCIM AGR2 TOP2A POLE2 CDS1 TPX2 CHIC2 CDKN1C CAPZA2 CDKN1B HMMR NPY1R CDC25A CXCL12 WWTR1 NFIB UBE2C UBE2S ALDH1A1 RARRES1 TTK BUB1 ARHGDIB MBNL1
LIMS1 TLE4 NNMT GATA3 TSPAN8 IGF1R MELK ENOPH1 MFHAS1 LPP KIF20A PLAAT3 CENPF GCH1 CKS2 COTL1
